Organism: Homo sapiens
Source: Harmonizome dataset Tahoe Therapeutics Tahoe 100M Perturbation Atlas
Set type: drug perturbation
Association: gene-drug perturbation associations by differential expression of gene following drug perturbation
Measurement: gene expression by RNA-seq

Increased expression (100):
HSP90B1, GOLGA4, MYH9, HSP90AB1, CANX, APP, HSPA5, GBE1, NPM1, P4HA1, PPP1R15A, IGFBP3, GAPDH, ENO1, ZNF292, PDIA3, ERO1A, HELZ, FNDC3B, IGF2BP2, EEF2, TPM4, ANXA2, SET, GOLGB1,
JMJD1C, PABPC1, YBX1, FHIP1A, TTC3, EEF1A1, CALR, SEC31A, TPM3, SPTAN1, RPL3, ANXA1, ERRFI1, P4HB, PDIA6, PKM, DSG2, APLP2, TMF1, SRRM2, POTEF, AKAP9, DSPP, IQGAP1, FTH1,
TNIP1, PPP2R2A, EZR, HIVEP2, ESYT2, RPS2, MATR3, VMP1, BHLHE40, GFPT1, GARS1, YEATS2, SBF2, RPS6, LAMB3, SPAG9, TNFRSF10B, FNIP1, SUPT5H, LMAN1, KDM2A, HNRNPC, TFG, ARF4, EIF1,
SPTBN1, USP9X, COPA, DNAJC5, KDM3A, CTNNA1, BRD2, TPD52, ARFGEF3, BNIP3, ADAM9, WAC, SLMAP, FNBP1L, ZNF148, SMAD3, CCNL1, ANKRD36, SEC24A, RIOK3, KMT2E, RNF145, RYBP, KDM6A, SEC24D

Decreased expression (100):
TMSB10, TPT1, MT2A, RHEX, RPL35A, NUCKS1, IMMP2L, DCBLD2, RPS19, HMGA2, WWOX, BICD1, HNRNPA2B1, PRELID2, RAD51B, DLC1, RPL31, BRIP1, RPL32, RPL23, MYL12A, DSCAML1, RFC3, RPLP2, FHIT,
ALCAM, ATG7, RPS24, MT1X, FLNA, HSP90AA1, RPLP1, PCED1B, HNRNPH1, RPL9, SIPA1L3, ADAMTS9, NSD2, TUBB4B, RPS21, ACTG1, DEK, HMGB1, KAZN, MACROD2, MYL12B, RPL34, AEBP2, YWHAB, KLF6,
SRGAP1, DIAPH3, RPL35, S100A10, SCLT1, RPL36, CBX3, RPL38, NAALADL2, TUBB, CALM1, ABCC3, RPS4X, EIF5B, ZBTB20, GPR39, UQCRB, BICC1, RPL28, RNF213, MTAP, SUMF1, UBE2D2, APOLD1, ACTN4,
POU5F1, PHLDB2, S100A6, SPATA13, DDX5, ENOSF1, GSTP1, PAX8, VCL, SLC25A37, HMGA1, SH3TC2, RPS11, FTL, AIG1, GNB1, ZBTB7A, LMNA, RPS14, RRM2, CAPNS1, EXOC4, SHANK2, ERGIC1, DOCK1

Set: Cloxacillin (sodium)_HEC-1-A
Cloxacillin (sodium) perturbation in HEC-1-A cell line (Tahoe Therapeutics)
